Organism: Homo sapiens
Source: Enrichr library LINCS L1000 Chem Pert Consensus Sigs
Set type: genes differentially expressed after treatment with a drug or compound
Resource: https://maayanlab.cloud/sigcom-lincs/#/Download

Up-regulated or higher (248):
ABCC4 ACSL5 ACTN1 ADAM28 ADD3 ADGRG2 ADH5 ADO AGR2 AKAP7 AKR1C3 ALDH1A1 ALDH3A1 ALDH5A1 ALG6 ALG8 ALOX5 ANXA1 AP1S2 APIP APOL1 ASNS ATP10B AZGP1 BCAS1
BHLHE41 BTBD3 CA2 CCL2 CCL22 CD36 CD59 CDC25B CDC45 CEMIP CENPB CHI3L1 CHL1 CHN1 CHPT1 CHST2 CLDN10 CLNS1A COG2 COL1A2 COL5A2 COXFA4 CPB1 CS CST3
CSTF2T CX3CR1 CXCL14 CYP3A5 DAPK1 DHRS11 DIMT1 DNAJA3 DNTTIP2 DOCK9 ECHDC1 EGR3 EIF5 EML3 ENG ETV4 F5 FA2H FAM111A FCER1A FEZ2 FLG FOXC1 FXYD5 GABRP
GALC GAS1 GBP1 GJB1 GPNMB GPR171 GPX2 GRIA2 GZMA GZMB HAPLN1 HIGD1A HNMT HOXB2 HOXB6 HOXB7 HPGD ID2 ID4 IDH3A IGLL1 IL20RA IL2RB INPP4A IRS2
ITGA4 ITGA6 ITK KANK1 KDM5C KLK10 KLK11 KLK6 KLK7 LACTB2 LCN2 LEF1 LGALS2 LGR5 LIMS1 LRIG1 LTF LUM LY75 LYPD1 MACF1 MAGED1 MAP3K5 MARCKS MCUR1
MDK MFAP3L MGLL MIA MKNK1 MLPH MMP7 MOXD1 MRTFB MSL1 MSMB MUC5B MYBL1 MYOF MYRF NAE1 NAV3 NCOA2 NEDD9 NEFH NEO1 NGRN NME4 NPAS2 NRIP3
NSMAF NTS NUDT4 NUP43 OSBPL3 PAK1 PCNA PCOLCE PDGFRA PDZK1IP1 PEA15 PF4 PGGHG PHF11 PIK3R1 PLBD1 POF1B POLE2 PPBP PPIF PPOX PREPL PRKCA PSAT1 PSMB8
PSMB9 PXMP2 QPCT RAPGEF2 RASA1 RASGRP1 RCN2 REC8 RGL1 RGS2 RRS1 RTP4 S100A12 SAMM50 SCML1 SCUBE2 SELL SEMA3C SEMA5A SERPINA1 SF3B4 SHC1 SLAMF7 SLC44A4 SLC7A11
SMARCD1 SMC1A SMYD2 SORL1 SOX9 SPINK1 SPON1 SPRY2 SRC SRGN STAT6 STEAP1 STK10 STK32B STUB1 SUB1 SYBU TAGLN2 TBC1D4 TCF4 TCN1 TFCP2 TFRC THAP12 TLE4
TM4SF1 TMC5 TMPRSS2 TOX3 TRIB2 TRIM2 TRIM29 TSC22D1 TSPAN13 TSPAN8 TST TXNDC9 UPK1B UXS1 VCL VPS28 VPS37B VRK1 WFDC2 WNT5A XYLT1 ZIC1 ZWINT

Down-regulated or lower (244):
DCHS1, ADCY9, LMO3, HSPA1A, TMEM45A, MAGEA3, CPE, NDRG1, PLS3, AK4, HSD17B6, SH3TC1, MT1G, DES, PRL, TAGLN, USP36, SETBP1, GREM1, ARL6IP5, LYVE1, ZNF160, ENO3, LIMCH1, SLC19A2,
MRPS18B, AHDC1, SEL1L3, ABAT, THBD, CHST15, ARMCX3, MAB21L2, PNMA2, GNAS, KCNJ16, MAT2A, ARHGEF10, SMARCA1, FBP1, MACO1, MYH11, SCG5, PROM1, HMOX1, ORM1, MKNK2, ASS1, SMURF2, COL4A3,
SCPEP1, KIF14, ETS1, KCNK3, MYL9, TKT, ABCB1, PDE2A, SPINT2, SOBP, PPP1R16B, ZNF586, KDM3A, FOS, IGFBP4, RET, SGCE, KL, NETO2, ZNF721, INHBE, ENO2, DIO1, P4HB, PNMA8A,
RBPMS, LITAF, HERPUD1, PDGFA, CD9, SCNN1A, ATP8B1, RAB29, FBN2, HILPDA, UBXN7, THEMIS2, TUBD1, ZNF91, OAT, FUT1, SSR3, VCAM1, L1CAM, MAGT1, YME1L1, PPARD, FNBP1L, IL11, RIOK3,
SQOR, RPS4Y1, ABCG1, MT1E, PEG10, GSTM3, MXRA7, DUSP3, PPIB, RGS10, PCDH17, PRKD3, HHEX, MT2A, KCNJ15, TIMP3, SAT1, ASPN, CADM1, CDKN1A, PTPN1, F3, APOA1, AZU1, PRR11,
SERPINF1, USP9Y, ENPP1, DCAF16, EPHX1, PDGFRL, PYCARD, DSP, CYB561, NANS, ZNF264, LAPTM4A, TCEAL2, PDCD4, BCAM, KDM5D, CFD, IGFBP5, NUPR1, LGALS1, PLOD2, BCHE, CCND2, SCG2, SSR4,
TNNT1, ICAM1, NUAK1, GPX3, ARG2, FBXO11, GPR161, CD93, DDX3Y, PCP4, MXI1, FXYD6, ANXA5, MGP, DLK1, TMT1A, ACTG2, TSHR, PARM1, DIRAS3, HAUS2, ALDH1A3, GDPD5, GPRC5A, METRN,
PCYOX1, MT1F, EXOSC4, KLF7, RGS16, KLF11, FGFBP1, MT1X, CRISPLD2, PIPOX, PDIA3, EPCAM, USP13, SLC39A14, TFPI, FST, AOX1, TOX, EIF1AY, SLC39A6, ALB, STAR, GOLM1, TACC1, FABP1,
DNAJB9, LPCAT1, CRK, CARMIL1, OLFML2A, CTSB, KRT19, IL6, MT1H, TBL1X, EFNA1, SQSTM1, HBP1, ISL1, ALDOA, COTL1, CRABP1, CCL20, NPRL2, LAMB1, IFI6, POGLUT2, HBEGF, NUP85, TGFA,
RPS6KB1, ANXA6, PEG3, INSM1, MN1, PDLIM3, MT1HL1, ACKR3, MAOA, AKIRIN1, MAGEA6, SYNC, CLEC3B, PALLD, ENPEP, JPT1, ANKRD11, NRCAM, TUBB6

Gene set: tyrphostin-B44
